# Methyldopa-325 mg/kg in Water-Rat-Heart-3d

Organism: Rattus norvegicus
Source: Enrichr library DrugMatrix
Set type: genes differentially expressed in rat or human cells and tissues after a compound
Resource: https://ntp.niehs.nih.gov/drugmatrix/

Up-regulated or higher (297):
Abra, Acad8, Acadl, Acads, Acat1, Acot13, Acox1, Acsl1, Acyp1, Adprhl1, Agpat1, Akr1c14, Akt1, Alas1, Aldh6a1, Anapc5, Anxa1, Ap3m1, Araf, Arhgap21, Arhgap44, Arl2bp, Atf3, Atp5mf, Atp5pb,
Atp5po, Atp6v1f, Bag3, Bri3, Brox, C1h11orf58, C1h19orf81, C1qbp, Cabcoco1, Calm2, Canx, Casq2, Cavin1, Ccdc141, Ccl2, Ccl5, Ccn2, Ccng1, Cd36, Cd63, Cdadc1, Cdkn1a, Cdv3l1, Cebpd, Cfl1,
Chchd3, Chpt1, Ckm, Clu, Cnn3, Col6a1, Coq3, Cox5a, Cox6a2, Crat, Cryab, Csrp3, Ctnnal1, Ctsd, Cyb5b, Dars1, Dcn, Decr1, Dek, Depp1, Derl1, Dhdds, Dlat, Dmac1, Dnaja2,
Dsp, Dstn, Dusp3, Eci3, Egln1, Eif3h, Eif4g2, Enc1, Etfb, Ets1, F3, Fabp4, Fgf9, Fitm1, Fyttd1, Gclm, Gja1, Glod5, Gmpr, Gpc1, Hadhb, Hdip1, Herpud1, Hmgb1, Hnrnpa1,
Hnrnpk, Hnrnpm, Hspa5, Hspb7, Hspb8, Htra3, Ibsp, Ifngr1, Ifrd1, Inhbe, Irak1, Irf2bpl, Isca1, Itgb1, Ivd, Ivns1abp, Jam2, Jtb, Kat2b, Kdelr2, Khdc4, Klc1, Klhl41, Lcp1, Ldha,
Ldhal1, Ldhb, Lgals3, Lgalsl, Lmcd1, Lmod2, LOC100910558, LOC120101643, LOC494529, Lrpprc, Ltap1, Luc7l2, Mapk6, Mdh2, Memo1, Mfn1, Mfn2, Mgat3, Mgp, Mlycd, Mpc1, Mrpl17, Mrpl27, Msl3, Mtus1,
Mybpc3, Mylk3, Myo9b, Ndfip1, Ndufb7, Ndufs2, Ndufs6, Ndufv2, Nedd4, Nek7, Neurl2, Nexn, Nfkb1, Nisch, Nit2, Nme2, Nnt, Nomo1, Npm1, Nptn, Nr0b2, Obscn, Ola1, Optn, P4hb,
Pabir1, Pcca, Pdcd6ip, Pdcl3, Pdia3, Pdk1, Pdk2, Pdk4, Pdlim1, Pdp1, Penk, Per1, Pfdn2, Pfdn5, Pfkm, Pitpnb, Plaat3, Plcg1, Pln, Pmpca, Polr2f, Popdc2, Ppfibp1, Prdx1, Prkar1a,
Psma6, Psmd2, Ptcd3, Pts, Qki, Rack1, Rad23b, Raly, Rangrf, Rb1, Rbm39, Rcan2, Retreg1, Retsat, RGD1561181, RGD1564906, Rpl10, Rpl29, Rpl32, Rpl35a, Rpl6, Rps10, Rps15, Rps17, Rps20,
Rps3a, Rps5, Rps6, Rps7-ps20, Rps8, Rpsa, Rsl1d1, Rufy1, Rxrg, Sarnp, Scn1b, Sdhd, Selenow, Sesn1, Slain2, Slc25a3, Slc29a1, Slc38a2, Slc4a1ap, Slc6a8, Slpi, Smarcc1, Smpd1, Snrpel1, Sod1,
Sod2, Sorbs1, Spag9, Spcs3, Spink8, Spop, Sts, Sulf2, Sult1a1, Swi5, Tacr1, Tarbp2, Tceal9, Tcp11l2, Tgm2, Tgoln2, Tmed2, Tmed9, Tmem184c, Tmem65, Tmem82, Tnnt2, Tob2, Tpm1, Tpp2,
Tpt1, Tsc22d1, Tsc22d3, Tspan12, Ttc13, Txlnb, Ube2b, Ube2g1, Ugp2, Uqcrc2, Uqcrh, Urod, Use1, Usp14, Vdac3, Vegfa, Wdr13, Xirp1, Xpo7, Ybx1, Zfp36, Zfp386

Down-regulated or lower (302):
Acaa2, Acadm, Acta1, Actr10, Adam15, Agl, Akr1a1, Alas2, Alpk3, Anapc11, Anp32e, Apln, Apoo, Arhgap18, Arid2, Armc10, Asb8, Atg12, Atp1b1, Atp5f1a, Atp5f1c, Atp5f1d, Atp5mc1, Atp5mc3, Atp6v0b,
Babam2, Bag2, Banf1, Bckdk, Bloc1s2, Bnip3l, Bola3, Brd2, Bsg, C13h1orf115, C20h6orf136, Ca14, Calm3, Camsap2, Casq1, Cast, Cavin3, Ccnd2, Cd74, Cdc42, Cdk11bl1, Cggbp1, Chd4, Chmp5, Chst10,
Ciao2b, Ciapin1, Cisd1, Clic4, Coa5, Col4a1, Col5a1, Cops9, Coq10a, Coq7, Cox14, Cox17, Cox7a2l, Cox7b, Cox8b, Creg1, Csde1, Ctbp1, Ctdsp1, Cul3, Cxxc5, Cyb5a, Ddi2, Dennd2b, Dennd5a,
Dhrs11, Dnpep, Doc2g, Dock9, Eef1b2, Efnb3, Ehd2, Ehd4, Fam53a, Fbxl3, Fez2, Fhl2, Fth1, G0s2, Gars1, Gask1b, Gda, Gnb1, Gnpat, Gpat4, Gpihbp1, H1f0, Habp4, Hacd1, Hadh,
Hcfc1r1, Hhatl, Hip1r, Hk1, Hmga2, Hmgn3, Hopx, Hrc, Htra1, Icam2, Id3, Ift38, Igfbp5, Immt, Ing4, Irx4, Isg20l1, Itga7, Itgb1bp2, Jkamp, Jup, Kcna2, Kctd9, Kgd4, Pnp,
Lage3, Lamp1, Lamtor4, Larp4b, Lgals3bp, Lix1l, LOC100125365, Lrp1, Ltbp4, Lynx1, Lzts2, Maf1, Mbd3, Mcee, Me3, Mfap5, Mfge8, Micos10, Mims1, Mlip, Mmp15, Mrpl16, Mrpl28, Mrpl42, Mrpl43,
Mrps16, Mrps24, Mrps25, Mrps5, Myadm, Myl3, Mypn, Nap1l1, Nap1l4, Napa, Ndrg4, Ndufa10l1, Ndufa3, Ndufa5, Ndufaf8, Ndufb10, Ndufb11, Ndufb5, Ndufs7, Nfib, Nlgn2, Nrep, Nudt3, Ogt, Oxa1l,
Pacsin2, Pacsin3, Papss1, Paqr6, Park7, Parl, Pcsk6, Pcsk7, Pdlim3, Pfdn1, Pgs1, Phb2, Phldb1, Phpt1, Pkdcc, Pkig, Pkp2, Plec, Plpp3, Plpp7, Plxnd1, Pmm2, Pmp22, Pmvk, Postn,
Ppa1, Ppp1ca, Ppp1r18, Ppp2ca, Prc1, Prph, Psmb10, Psmb2, Psmb3, Psmb7, Ptgr2, Ptp4a3, Ptpn11, Pxmp2, Pyroxd2, Rab3a, Ran, Rarres2, Rbbp7, Rbm18, Rere, Rex1bd, Rhoa, Rhoc, Rhot1,
Rmnd5a, Rnase4, Rnf10, Rnf114, Rpl12, Rpl23, Rpl39, Rps11, Rps19, Rraga, Rtl8a, S100a1, S100a4, Samm50, Sdhb, Sec61a2, Selenbp1, Selenop, Sert1, Sf3b2, Sh3bgr, Sirt5, Slc12a7, Slc25a4, Slc2a4,
Slc48a1, Snx3, Snx33, Sorbs2, Sparc, Sparcl1, Srd5a3, Srsf3, Srsf5, St3gal5, Stard7, Stmn1, Tcea3, Tfrc, Timm10, Timm13, Timm17a, Tjp1, Tmem134, Tmem147, Tmem14c, Tmem150a, Tmem256, Tmem38a, Tnni3,
Tns1, Trim28, Trim5, Triobp, Tsc22d4, Tspan3, Tubb4b, Tubb5, Txn1, Txnip, Tyrobp, Ubl4a, Uckl1, Ucp2, Usp2, Usp3, Usp5, Washc2c, Wbp2, Wdr12, Wdr83os, Ybx3, Ywhag, Ywhah, Zfp330,
Zfp36l1, Zfp638
